Gene list: CPC006 MCF7 24H-manumycin a-10.0
Species: Homo sapiens
Database: Enrichr library LINCS L1000 Chem Pert
Set type: genes differentially expressed after treatment with a drug or compound
Resource: https://clue.io/

Up-regulated or higher (70):
- ALDOB (aldolase, fructose-bisphosphate B)
- GMPPA (GDP-mannose pyrophosphorylase A)
- NR0B2 (nuclear receptor subfamily 0 group B member 2)
- LOX (lysyl oxidase)
- SYNGR3 (synaptogyrin 3)
- MISP (mitotic spindle positioning)
- UBQLN2 (ubiquilin 2)
- TCP11L1 (t-complex 11 like 1)
- ACTG1 (actin gamma 1)
- CHD1L (chromodomain helicase DNA binding protein 1 like)
- CRELD2 (CRELD disulfide isomerase 2)
- DICER1 (dicer 1, ribonuclease III)
- DUSP22 (dual specificity phosphatase 22)
- PTK2B (protein tyrosine kinase 2 beta)
- TMEM258 (transmembrane protein 258)
- BNC2 (basonuclin zinc finger protein 2)
- ANXA2P1 (annexin A2 pseudogene 1)
- ATP5F1D (ATP synthase F1 subunit delta)
- DDX18 (DEAD-box helicase 18)
- ENPP1 (ectonucleotide pyrophosphatase/phosphodiesterase 1)
- PMM2 (phosphomannomutase 2)
- C11ORF48
- EIF5B (eukaryotic translation initiation factor 5B)
- GAPDH (glyceraldehyde-3-phosphate dehydrogenase)
- APMAP (adipocyte plasma membrane associated protein)
- PKP3 (plakophilin 3)
- NR0B1 (nuclear receptor subfamily 0 group B member 1)
- CAPG (capping actin protein, gelsolin like)
- CAV1 (caveolin 1)
- AKAP9 (A-kinase anchoring protein 9)
- FAS (Fas cell surface death receptor)
- BBS4 (Bardet-Biedl syndrome 4)
- CD47 (CD47 molecule)
- CDC14B (cell division cycle 14B)
- SLC25A13 (solute carrier family 25 member 13)
- TBC1D1 (TBC1 domain family member 1)
- SPACA9 (sperm acrosome associated 9)
- KIF5B (kinesin family member 5B)
- ZNF148 (zinc finger protein 148)
- CSPG5 (chondroitin sulfate proteoglycan 5)
- ALOX5AP (arachidonate 5-lipoxygenase activating protein)
- CCL19 (C-C motif chemokine ligand 19)
- ADH5 (alcohol dehydrogenase 5 (class III), chi polypeptide)
- APEH (acylaminoacyl-peptide hydrolase)
- AMT (aminomethyltransferase)
- CDHR1 (cadherin related family member 1)
- BHLHE40 (basic helix-loop-helix family member e40)
- B3GALT1 (beta-1,3-galactosyltransferase 1)
- ALDH3A1 (aldehyde dehydrogenase 3 family member A1)
- DYNLT1 (dynein light chain Tctex-type 1)
- CCNB1 (cyclin B1)
- DKK3 (dickkopf Wnt signaling pathway inhibitor 3)
- ESR1 (estrogen receptor 1)
- CD81 (CD81 molecule)
- BNIP3 (BCL2 interacting protein 3)
- STK25 (serine/threonine kinase 25)
- ASRGL1 (asparaginase and isoaspartyl peptidase 1)
- ERLIN1 (ER lipid raft associated 1)
- GPC1 (glypican 1)
- MAP2K3 (mitogen-activated protein kinase kinase 3)
- CCR9 (C-C motif chemokine receptor 9)
- CACNA1G (calcium voltage-gated channel subunit alpha1 G)
- SH3BP5 (SH3 domain binding protein 5)
- MBNL2 (muscleblind like splicing regulator 2)
- CREBL2 (cAMP responsive element binding protein like 2)
- NOC2L (NOC2 like nucleolar associated transcriptional repressor)
- KAZALD1 (Kazal type serine peptidase inhibitor domain 1)
- C12orf43 (chromosome 12 open reading frame 43)
- APBB2 (amyloid beta precursor protein binding family B member 2)
- ENDOU (endonuclease, poly(U) specific)

Down-regulated or lower (84):
AASDHPPT ABCC6 ADGRA2 AMD1 AMELY ANKHD1 ANKRD36BP2 ANO10 ARHGAP33 ARL1 ARL6IP4 ATP2A3 BAZ2A BCL6 BRD3OS CACNG1 CACNG2 CALD1 CAPNS1 CAPRIN1 CCDC30 CCR1 CD7 CDC16 CDHR5
CELA2B CIAO3 CMA1 CREBBP CTRL CXCL2 CYP1A1 DCAKD DDX27 DENND3 DICER1 DNAAF2 DNAJA2 DUSP3 EED EHD2 FBRS FOLH1 FRZB FXYD3 GABBR1 GABRA5 GABRG2 GAS7 GFI1B
GINS3 GML GPLD1 GPM6A GPR161 GUCY1A2 HBB HMMR HNRNPC HPCA IKBKE IL1R1 KIFBP LRRC41 MSH6 MYL9 NENF NET1 NOTCH1 NR1H2 NRIP3 NVL P4HA2 PAK4 PIGF
PTK2 RAB31 SACK1E TAOK2 TGFBR2 TRAM2 TRAPPC6A WIPF2 ZNF10
